Gene list: Fed Chow Pai-1 Tm5614 GSE140725 1
Species: Mus musculus
Database: Enrichr library RNAseq Automatic GEO Signatures Mouse
Study: GSE140725
Set type: genes differentially expressed between conditions of a GEO RNA-seq study

Up-regulated or higher (250):
1600014C10Rik, Aaas, Aacs, Abhd14b, Acsm1, Acsm5, Acss2, Actn1, Acy1, Adamts7, Adh1, Adh4, Adra1b, Aifm3, Akr1c19, Akr1c6, Albfm1, Aldh1l1, Aldoc, Ankrd12, Ano10, Apcs, Aph1a, Apol7a, Azin2,
C4b, Ca1, Ca3, Ca5a, Cdk18, Ces1d, Ces1f, Ces1g, Ces2c, Ces2g, Chd2, Ciart, Cimip3, Clcn2, Col27a1, Coro7, Cry2, Cutal, Cux2, Cyb5b, Cyb5r3, Cyp1a2, Cyp2a5, Cyp2c55, Cyp2c70,
Cyp2d22, Cyp2g1, Cyp2r1, Cyp4f14, Cyp51, D130043K22Rik, Dbp, Dclk3, Dera, Dgat2, Dglucy, Dhcr24, Dhcr7, Dhfr, Dock6, Eef2k, Efhd2, Ell3, Epha1, Erg28, F7, Fads1, Fasn, Fbxo36, Fdft1,
Fdps, Fgfrl1, Fhad1, Fnip2, Gamt, Rgs16, Glb1, Gm10392, GM21962, Gm8941, Grik5, Gsap, Gsta3, Gstm1, Gstm2, Gstm3, Gstm6, Gstt3, Gulo, Haao, Hdac11, Hectd3, Hes6, Hhex, Hmgcr,
Hmgcs1, Hoga1, Homer2, Hook2, Hpcal1, Hsd3b2, Hsd3b3, Idi1, Ido2, Igfals, Igsf8, Inf2, Inmt, Insig1, Itih4, Keg1, Klf13, Kyat1, Ldlr, Lect2, Lig1, Limd2, Lsr, Lss, Ltbr,
Map2k3, Map2k6, Mast3, Mgam, Mid1ip1, Mmab, Mmp15, Mmp19, Mov10, Mpv17l, Mroh2a, Msmo1, Mvd, Mvk, N4bp2l1, Nadsyn1, Naglu, Narf, Nat8f1, Ndrg2, Nfix, Ngef, Nherf1, Nhsl3, Nit2,
Nmrk1, Nrn1, Nsdhl, Nudt2, Ociad2, Orm1, Orm2, Paox, Pcsk4, Pcsk9, Pde6c, Pdxk, Per1, Per3, Pipox, Pitpnc1, Pitpnm2, Plcg1, Plxnb1, Pmvk, Pnpla1, Pold2, Polr3g, Pou2af2, Prodh,
Prss8, Rap1gap, Rdh11, Rgn, Rhobtb1, Ripor2, Rnaseh2b, Rnf19b, Rnf5, Ropn1l, Rorc, Rras, Rtkn, Rxra, Saa1, Sbk1, Scd1, Scnn1a, Selenbp1, Sema4a, Serpina6, Shank2, Shmt2, Shpk, Slc19a1,
Slc25a23, Slc25a37, Slc2a9, Slc35b2, Slc36a1, Slc38a3, Slc44a3, Slc46a3, Slc5a6, Slc6a9, Snrnp25, Sntg2, Soat2, Acat2, Sord, Sqle, Sqor, Srebf1, Srebf2, Srm, Stard4, Stbd1, Syt1, Tbcel, Tecr, Tef,
Tgm1, Thrsp, Tk1, Tkt, Tm7sf2, Tmco4, Tmem14a, Tmem86b, Tmem97, Tmt1a, Tnfsf12, Trim11, Tspan4, Ttc7, Txnrd3, Upb1, Upp2, Usp2, Wdr6, Wee1, Wwox, Zfp467, Zkscan17, Zyx

Down-regulated or lower (250):
Slc30a10 Gm13461 Ranbp10 Mical2 Smad7 Zfand2a Hilpda Cmpk2 G6pc1 Mthfr Txnip H1f2 Slc25a22 Chrna2 Slc16a1 Tnfaip8l1 2010003K11Rik Psmd14 Lepr Adamts1 Klf11 Eps8l2 Fh1 Bmal1 Slc25a25
Ccng2 Ncbp2 Lgalsl Itsn1 Sh3pxd2a Plin5 Tmem167 Fgf21 Agap2 Psmd6 Lad1 GM9747 Pja1 Cntnap1 Cyp4a10 Abtb2 Pxmp4 Acadl Tmed5 Mycl Tars1 Gm10053 Cycs Rdh16 Zranb2 Pgm3
Pde9a Tbrg1 Epha2 Kynu Axin2 Eif1ax AU041133 Als2cl Srsf3 RP23-220F20.2 Ftsj3 Tubb2a Krt23 Chordc1 Rbm14 Mpzl1 Fst Tymp Psma1 Atoh8 Srxn1 Zw10 Thbs1 Tpm4 Cidec
Hsdl2 Arf4 Lrp5 Tmem62 Chka Cpt2 G0s2 Fitm2 Sel1l3 Txnl1 Agpat5 Tmem263 Crot Insig2 Etfdh Slc45a3 Zbtb21 Cerkl Slc38a6 Ephx2 Ednrb Cdkn1a Pdk4 Atp2a2 Plin2
Hnrnpa1 Hspa1b Ttc14 Ccdc162 Ppa1 Dnajb11 Arsg Gm9531 Pdgfc Ablim3 Ube2v2 Tacc2 Ldha Nrbf2 Cgn Hsph1 Desi2 Tlcd4 Retsat Naa20 Hspb1 Npnt Mef2d Cct3 Zfp968
Ddx17 Dtx4 Fnbp1l Ppp2r1b Setd7 Nedd4l Slc22a5 Plin4 Crem Ehhadh Slc25a33 Creld2 Ahsa2 Mturn Cpt1b Shtn1 Nfya Ypel2 Fhip1a Net1 Slc25a15 Sfpq Dennd2b Arl1 Elovl5
Lamb3 Insc Hsp90b1 Cd55 Irgq Hspa4l Ackr2 Lgals8 Rab30 Rsad2 Pdia4 Dusp1 Nlrp12 Cstf3 Ncoa5 Fkbp14 Mapkapk2 Dusp3 Caprin1 Sphk2 Slc16a6 Fam20a Capn2 Cdh1 Clock
Ahsa1 Kif21a Tor1b Tgoln1 Cgref1 Bace1 Idh3a Arl4a Gadd45g Leo1 Igip Cyp4f17 Srd5a1 Id2 Pwp1 Tjp2 Ccar1 Lrrc59 Asap2 Armcx3 Tubb4b Sowahb Wrnip1 Manf Gm4952
Crat Eif1a Acot2 Pnp Hyou1 Mtmr4 Ube2g2 Cldn1 Stip1 Mal2 Cyp4a31 Tspan31 Oasl2 Plekha1 Lnx2 Maged1 Elovl2 Cyp4a14 Sgk1 Clpx Ddc Hdc Hspa8 Peg3 Tmed4
Hsp90aa1 Bet1 Fabp2 Fzd7 Rabgef1 Hadhb Gfod2 Hamp Zfp9 Zc3h12d Phf13 Ciao2a Acot1 Abcb4 Pdia3 Morf4l2 Rtn4rl1 Gpat4 Hspa5 Gtf2e1 Tor3a Rnf144b Lrfn3 Enc1
